# AKT2 knockdown 96h HT29

Organism: Homo sapiens
Source: Enrichr library L1000 Kinase and GPCR Perturbations
Set type: genes differentially expressed after knockdown, knockout, mutation or overexpression of the named gene
Resource: https://clue.io/

Up-regulated or higher (300):
ABCB4, ABCB8, ABCG1, ABL1, ADAMTS5, ADAMTS8, ADH1A, ADPRH, AGAP2, AGFG1, AIF1, AIRE, ALG12, ALOX12B, ALOXE3, ANGEL1, ANGEL2, ANKRD10, ANKS1B, ANKZF1, APAF1, APOL2, APOL5, AQR, ARHGEF12,
ARNT, ARRB1, ASCL3, ATF1, ATP5F1D, ATXN2L, ATXN3, BAP1, BMP10, BTN2A2, BTN3A1, C22orf31, C2CD2, CACNA1F, CASP3, CBL, CBX8, CCP110, CD22, CD5, CD68, CDKN1B, CDON, CEACAM3, CEBPA,
CEBPB, CFAP43, CFAP70, CHAT, CHD1, CHERP, CHML, CHRNE, CLEC3B, CMKLR1, COBLL1, COL4A1, COPE, CPT2, CPVL, CRYAA, CRYBG2, CRYGC, CSNK1E, CXCR5, CYTH3, DDX25, DENND2D, DGKI, DHCR7,
DHODH, DNAJA4, DNASE1L2, DOP1A, DRC11, DUX4L8, DYM, EBF2, EFHC2, EGR2, EHF, EIF2B4, ENOPH1, ENTREP2, ENY2, EPB41L4A, EPHA1, ERICH1, ESR2, F2RL2, FAM114A2, FAM66D, FBN1, FGF16, FGF22,
FLJ11710, FLJ20712, GABRQ, GADD45G, GAS8-AS1, GATA6, GATD3, GBE1, GJA9, GJB3, GJC2, GJD2, GNB5, GPATCH8, GPRASP3, GPRIN2, GRIA3, GRK2, GRM2, HCRTR1, HERC4, HLA-DOA, HLA-F-AS1, HLCS, HPR,
HSD17B7, HSPA6, HTR6, IFNB1, IGLV6-57, IHH, IKZF1, IL21, IL3, INTS3, IPO8, IRGC, ITGB4, ITGB8, ITPKC, KCNJ4, KCNMA1, KDM5A, KDM6B, KIAA0753, KLHL25, KPLCE, KRT4, LCN1, LHFPL2,
LIAS, LMO4, LOC100507164, LOC202181, LOC57399, LZTS1, MAFK, MAP2K5, MAPK8IP1, MAPKAPK2, MAPKAPK5-AS1, MASP2, MCTP2, MEFV, METTL25B, MGST2, MNAT1, MPL, MTMR1, MTMR10, MTUS2, NAT8B, NCOA2, NCR2, NDST3,
NEUROD6, NPR1, NSL1, NYX, OTUD4, P2RX2, PAPOLA, PAX7, PCBD1, PCBP3, PCDHGA1, PCID2, PDE3A, PDE7B, PDHA2, PHF20, PIGF, PIN1P1, PIWIL2, PKIG, PLA2G3, PNO1, POLG, POLI, POM121L2,
PON1, PPIEL, PPP2R1A, PRDM13, PRELP, PRICKLE3, PRKCQ, PROP1, PRR34, PRRG3, PSORS1C1, PTH1R, PTPRCAP, RAB23, RAB28, RB1CC1, RBFA, RDH8, RECQL5, RIPOR2, RPL17, RPL24, RPL28, RPL35, RPL35A,
RPL7, RPP25, RPS3A, RSRC2, RYBP, SARDH, SCAND2P, SCARB1, SCD, SCUBE3, SEC14L5, SEC63, SERPINA3, SFI1, SH2D4A, SH3GLB1, SIRT3, SLC19A4P, SLC25A20, SLC25A4, SLC25A46, SLC66A2, SLN, SNAPC3, SND1,
SNTG2, SNX17, SOX11, SPDEF, SRCAP, STAP2, STAU2, STK24, STXBP6, SULT4A1, SYNPO2L, TAFAZZIN, TAPT1, TBC1D2B, TERF1, TEX11, TF, TIGD6, TJP1, TLL2, TM9SF2, TMCO6, TMEM121, TMEM94, TOM1,
TPD52L2, TRBC2, TREX2, TRIM15, TRIM46, TSC22D3, TTC1, TTC38, TTTY15, TUBA1B, TWNK, UBE2V2, ULBP1, USP9Y, UTY, WFS1, XCL1, ZBBX, ZBTB11, ZBTB7B, ZMYM4, ZNF638, ZNF835, ZNRF4, ZSWIM1

Down-regulated or lower (300):
DLD, OTOF, ZNF79, DOCK10, SLC35B1, PKD1, GNAT1, GPR161, PIGQ, NPY2R, FOLH1, PPIP5K1, DNAJC13, MYG1, SOX14, SHC1, CNGB1, SLC14A2, TOX, SCN11A, KCNC4, MAPK4, EEF1G, KRT83, DTYMK,
CYP3A43, ELK4, H2BC15, CCNB1, SUPT20H, PICALM, GNPDA1, TPT1, RNF14, OR2B2, SF3A3, LINC01963, GABRR1, TNK2, MTERF1, TUBAL3, ABO, GRK4, ZNF154, BRIP1, KAT7, EPN1, DNAJC16, FCGR1A, PRAMEF12,
SYK, ATMIN, RHEB, TKTL1, TRMU, OAZ3, CLCNKB, MKLN1, CYP2U1, XPO6, FPGS, ILRUN, PHAF1, DKFZP586I1420, DIRAS2, SS18L1, PISD, DNAAF1, RUNX3, SLC25A30, DRD3, TAAR3P, EPB42, CCDC86, ZC2HC1A,
H3C6, ZNF267, DPY19L1, TPGS2, EIF5, RAB1B, TSR3, RAD51, ZNF185, CHRNB4, OVGP1, TUB, G6PD, TEX41, LSM5, CYP2A7P1, SLC16A6, NEU3, BLVRB, QTGAL, TAS2R7, PARVB, ARHGAP6, CGGBP1, EPHA5,
RBM17, CEMIP2, PIK3C3, SLC9A2, PSTPIP2, ELAC1, OR5I1, LOC646934, ZIC4, NUP160, AIPL1, TMEM50A, OR12D2, SLC6A5, OR2F1, SDF4, KLHL35, H2BC3, SACM1L, FOXL1, TIAL1, TOPBP1, FTL, PCDHA2, DCLRE1B,
H3-4, CREBBP, TRHDE, RPP30, ADRB3, PREX2, BRDT, GPR75, SLC35F2, DCTPP1, SLC24A1, MATN3, ZP2, SGSM2, RASGRF1, CTRL, NDUFAF5, BFSP2, FILIP1L, ZNF771, KLK15, HSPA12A, PROSER1, RNF220, GSPT1,
STEAP3, TROAP, UBE3C, SPTBN2, TRPV1, ATXN7L1, LCOR, BICD1, CCNB2, BICRAL, MUC1, ALDOA, PREB, TAF5, COX11, MYEF2, CYP1A1, LOC100130331, RUNX1, BCL2L1, CENPN, EMC6, TPSAB1, SLC25A17, SMIM2,
SHANK1, EXOSC1, N4BP2L1, BUB1, MPIG6B, CA5B, OPRM1, BPY2, PFDN1, TRPC2, AGBL5, HMGXB4, TREH, TTC22, FOLH1B, ANKMY1, SRRD, HTR1E, IFNA6, SFRP4, CCT6B, TCL6, TPSB2, PCDHB1, GSN-AS1,
TP63, PSMA2, PSIP1, SAXO6, CRY2, SLC6A2, ATP4B, TERF2IP, ILK, AVL9, GRM1, LOC441601, KLHDC10, BIRC5, ID2B, GPATCH4, INCENP, PCDHA5, RBPJL, UNC5C, BLCAP, FXN, SCNN1G, TAF6L, HLA-DRB4,
BRAP, SURF2, WNT8B, MIP, CSRP1, TLR8, ST8SIA2, PRKAA2, LOC145678, LRIT1, TAS2R4, FAM124B, TFDP1, STRN, PPT2, DSTYK, CKM, GAN, SLC66A3, KCNAB3, CPSF1, BSCL2, EFCAB6, WIPF2, SMARCE1,
ADCYAP1R1, NAIP, CD44, RPS15, NUP88, SLC25A37, ZZEF1, BTN2A3P, WDR70, SOX12, PLEKHH3, MTNR1B, SLC1A2, PLEKHG3, CLIC4, SLC26A6, NSG2, PPM1B, AGTR2, IQCH, CCDC81, SYN2, HMG20B, API5, SZT2,
CAMK2G, EXOC7, SMARCD1, TPO, HUS1, SAP30BP, H2AC15, RPS13, LOC400084, ROS1, SLC5A6, ZNF460, HOXB6, UVRAG, HMGN2, PVT1, AKAP5, RFNG, CEP41, CDC20, ALMS1, ABCC9, SCTR, IL23A, UBIAD1
